Set: PTK7 KD HUMAN GSE50138 SAMPLE 702
Species: Homo sapiens
Database: KEA3, kinase perturbations GEO library
Content: genes that change after a single kinase is perturbed (GEO study)

Genes (374):
MIR198 CFH AOAH POTEH GUSBP9 FBXL13 MARK2 PLEKHA1 SLC5A4 PBX1 COIL C1RL CFAP418 NHP2 DSC2 GPAM ZDHHC11 ESYT1 VGLL3 PIGB ZNFX1 FNTB ALDH3B2 TAF5L EOGT
IFIT2 C22orf46P EYA4 RNF38 RCOR3 SERPINH1 UPK3BL1 CTNNA1 DUSP10 BCL2L11 TESK2 CHI3L1 FAM114A2 PIH1D2 AGO1 SLC24A1 ATG10 MUC1 ETV6 IFI44L LOC100049716 ATXN7L3 ZSCAN16 LCN2 MBNL3
SHOC1 PRR15 KLK6 NEBL PRR15L TMPRSS4 DEUP1 CENPF CCDC6 ABCA11P NUP160 NKX2-1 NCAPG2 VTCN1 IL6 TNFSF10 KIT LAMTOR2 CHM EPHX1 AP1S3 RNF111 IMPA2 ZFX ARHGEF3
PPP1R9A CCDC18 XPO4 KDM2B AAGAB ABRACL ELMO2 SLC2A12 GRHL1 TMPO EDC3 PS1TP4 ID2 TLCD4 PASD1 MYO3A SLC30A1 CXXC5 ST6GALNAC2 SLC40A1 MFSD6 ZFP3 CYP1A1 OR2J3 STYX
TRIM44 PIGK SPG21 UCP2 ZNF345 NCOA2 SPC25 NEFH CCNE2 MX1 SLC35G1 AKTIP THNSL2 FAIM CHRNA9 KRCC1 NAA60 SLC30A4 SYTL4 MBOAT1 DHX58 TM4SF18 EDIL3 AFF1 PCGF5
ACKR2 VPS52 SIK3 PON3 CEP126 PGLS CTSO GBP2 GBA1LP NREP ZNF827 TP53 PCDH7 FAR2P1 MAP2K6 GBA1 SOX2 GPR137B SELL ITPRIPL2 THUMPD1 H2AC12 POMK MB IFIH1
RBPJ UPF2 STK38 STK33 FERRY3 LRRN1 OAS1 DUSP19 AP4E1 TRPS1 SMARCC2 MOV10 EPHX3 LRRC37A3 IFT70B C6orf47 SLC34A2 PLPP3 GALNT1 CTSS TBCK XPNPEP1 PDK2 EIF5A2 HERC5
FRK ITGB8 GTF2IRD2B GPD2 FXYD3 TNFRSF21 SAMD12 PPP1R3C TET2 PYM1 CEACAM5 SLC49A4 SLC26A9 MBTD1 PRICKLE2 EPB41L4A MUC16 CEP162 IFI44 SESN3 SNX12 H2BC12 C2orf15 RAPGEF2 LOC100133315
SNAP29 SLAIN1 MBNL1 KBTBD7 POGLUT3 TMEM184C BRCA1 PLSCR4 HOXA2 NBPF12 NCOA1 HLA-F CYP1B1 CRABP2 SLC12A8 PTK7 ZNF608 NAIP IKZF4 TP63 CTDSPL HERC6 DUT ROCK2 REV3L
NAALADL2 ERP27 ST6GAL1 AKR1B10 HDGFL3 GID8 AAR2 SERINC5 OBI1 FAM111B FAM230B ATG14 SLC16A14 PIK3R3 CTR9 AFG1L CDH7 PCDHB4 PIK3CB SLITRK6 IFITM10 PDK4 FRG1 ATP8A1 GPNMB
SNORA70 TOPORS PLEKHG1 FAM133B XCL1 ZMAT2 OAS2 NDUFB10 GYS1 SELENBP1 PCP4L1 NAPEPLD EPB41L1 JMY ERV3-1 ARHGAP20 HIPK3 SMAD1 CARF ZMYM3 OASL IFIT1 CATSPERT IFIT3 ANK3
YAF2 SOX21 SLU7 ROCK1 DDHD2 PRLR TRANK1 IKZF2 TRIM13 METTL25 SPAST PCDH19 STIM2 MOB1B FOS IFT70A LGR4 KIAA0319L ZKSCAN3 C5 JADE2 HECTD2 SHQ1 SGPP2 SUMF1
KLHL27 PABIR2 ZNG1F ID3 TP53INP1 TBC1D5 PABIR1 ADGRF1 ZC3HAV1L GATA3 CAPN7 RPS6KA5 DTWD2 STARD7-AS1 RHOBTB3 BLOC1S5-TXNDC5 GUSBP2 NR4A3 RAP2A HENMT1 TMC4 SYNE2 AGO4 INTS9 ELF3
AFAP1L2 IL1R1 TRIM38 DENND2D CPE SLC44A5 LMNB1 HAT1 SLCO2A1 ADCK1 ST6GALNAC5 FIRRM GPC4 FANCI NCF2 IFITM1 MYO5C TMT1A NFKBIZ SDC3 EYA1 KIF3B WDR45 ANKRD20A1 REPS2
CALD1 LRRC37A2 EIF6 WEE1 DUS1L ZHX1-C8orf76 TXNIP PLAGL2 CYP2C8 RAB1C MMRN2 GJB7 ZNF594 RNASE10 PPP3CA CREB3L1 FILIP1L KRT6C DDX60 RMND5A ANKRD52 ANKEF1 SIDT1 SLC35B2
